Organism: Homo sapiens
Source: Harmonizome dataset CM4AI KOLF21J CRISPRi Gene Perturbation Atlas
Set type: gene perturbation
Association: gene-gene perturbation associations by differential expression of gene A following perturbation of gene B
Measurement: gene expression by RNA-seq

Increased expression (199):
LPA TPSD1 TRPV5 GYPB SSTR5 SLC30A4 FETUB FOXR1 GJB1 OR10A4 KRT20 OSGIN1 PCDHB1 OR7A10 DUXA NR1H4 FGF21 EGFLAM ZNF556 COL15A1 SETSIP C5orf46 GALP RBP4 RHOJ
DHRS9 PODN FGF7 SLC10A6 SLC10A5 KIAA1755 RTP3 MYL4 CSNK2A3 GYS2 CPLX4 GALR2 ATOH1 MYBPHL ZACN LURAP1L IQCF3 SLC2A5 TAF9B FMO3 SPIC MGAT4D CXCL13 CD300LF ROPN1B
SEPTIN14 EIF2S3B CFAP65 AJM1 RTL5 TENT5D SMIM43 CFAP97D2 ASB5 SRPK3 MIOX CD6 SRPX2 LOX FPR2 OR2A5 LIPJ SPMIP10 PCDHB11 C10orf67 SLC45A2 SH3TC1 CDKN2A ARHGAP15 DDTL
SOAT2 DYNAP TTR LINC02268 CEACAM20 APOC2 SAMD5 RBM24 ZSCAN4 SMIM17 DYTN SCNN1D OR9Q1 CDH17 OR56A4 IP6K3 CMTM5 HSPB9 OTOP3 SST KLHL6 MEFV HAVCR1 EMP1 TDRD15
CALHM1 GOLGA6C CCDC179 VWA3B SLC22A24 NOX1 CRYBB3 FAM209A RESP18 PDCD1 DNAJC22 MAGEA10 CLCNKB GSDMC FKBP1C NPY2R PSMA8 SMPD3 SRD5A2 IFNK TGM6 GREM1 PPP1R3C ANGPTL6 LRRC24
RP1 RTN4RL1 DCLK2 NUTM2D MYH7B MEIS2 PXT1 SCN3A ACKR1 CHRM4 STMND1 CTRB1 CLEC4A HNF1B SELENOP GSTM2 GOLT1B ISOC1 TMEM229A GOLGA6L4 ERCC1 SCYL3 GAA GCOM1 PLPP2
MFF SLC16A7 PLA2G2A KLK14 FCGBP ACTL8 IRX3 TRPA1 OPTN KLHL42 CDC37L1 DNAJC7 C7orf25 CDC7 HHIPL1 NHERF2 ATP1A1 SENP5 BLACAT1 TSR2 HYLS1 VPS54 LOXL3 PCLO ARMC3
NR4A2 ZNRF1 TCTN2 LRRFIP1 TIMP4 PLCB2 TRIM33 TMEM275 TMEM259 NYAP2 ZNF423 SPHKAP CCDC82 COX5B VPS4B CDC14A ZNF566 GINM1 SEC13 NHS ZNF664 MYO6 DGKB NALF1

Decreased expression (87):
- MAFA (MAF bZIP transcription factor A)
- GAGE10 (G antigen 10)
- CHRNG (cholinergic receptor nicotinic gamma subunit)
- FNDC9 (fibronectin type III domain containing 9)
- PCDHGB7 (protocadherin gamma subfamily B, 7)
- FOXP2 (forkhead box P2)
- SMIM22 (small integral membrane protein 22)
- ERN2 (endoplasmic reticulum to nucleus signaling 2)
- PRAM1 (PML-RARA regulated adaptor molecule 1)
- CCNB3 (cyclin B3)
- SLC51B (SLC51 subunit beta)
- TIE1 (tyrosine kinase with immunoglobulin like and EGF like domains 1)
- TEF (TEF transcription factor, PAR bZIP family member)
- ARHGEF18 (Rho/Rac guanine nucleotide exchange factor 18)
- RAPSN (receptor associated protein of the synapse)
- SHE (Src homology 2 domain containing E)
- NOG (noggin)
- TEX46 (testis expressed 46)
- VXN (vexin)
- PVALEF (parvalbumin like EF-hand containing)
- PLB1 (phospholipase B1)
- TMEM132D (transmembrane protein 132D)
- RGS8 (regulator of G protein signaling 8)
- CTSS (cathepsin S)
- CRHBP (corticotropin releasing hormone binding protein)
- KLK7 (kallikrein related peptidase 7)
- MORN1 (MORN repeat containing 1)
- ITGA11 (integrin subunit alpha 11)
- RELN (reelin)
- HBA2 (hemoglobin subunit alpha 2)
- TBXA2R (thromboxane A2 receptor)
- SPDYE6 (speedy/RINGO cell cycle regulator family member E6)
- TMX2 (thioredoxin related transmembrane protein 2)
- ZNF736 (zinc finger protein 736)
- PRKX (protein kinase cAMP-dependent X-linked catalytic subunit)
- BTK (Bruton tyrosine kinase)
- SCAF8 (SR-related CTD associated factor 8)
- SIX5 (SIX homeobox 5)
- ITGB1BP2 (integrin subunit beta 1 binding protein 2)
- CCDC121 (coiled-coil domain containing 121)
- OR2H2 (olfactory receptor family 2 subfamily H member 2)
- KNOP1 (lysine rich nucleolar protein 1)
- H2AC20 (H2A clustered histone 20)
- KMT5B (lysine methyltransferase 5B)
- SEC24B (SEC24 homolog B, COPII component)
- BMPR2 (bone morphogenetic protein receptor type 2)
- EPB41L1 (erythrocyte membrane protein band 4.1 like 1)
- MYLK3 (myosin light chain kinase 3)
- ANXA3 (annexin A3)
- ZNF526 (zinc finger protein 526)
- FBXL3 (F-box and leucine rich repeat protein 3)
- MCM6 (minichromosome maintenance complex component 6)
- IPO13 (importin 13)
- AOC2 (amine oxidase copper containing 2)
- SPATA16 (spermatogenesis associated 16)
- C22orf23 (chromosome 22 open reading frame 23)
- BSCL2 (BSCL2 lipid droplet biogenesis associated, seipin)
- SEMA6B (semaphorin 6B)
- IPO11 (importin 11)
- MYH2 (myosin heavy chain 2)
- RRH (retinal pigment epithelium-derived rhodopsin homolog)
- PRB3 (proline rich protein BstNI subfamily 3)
- UPK1B (uroplakin 1B)
- BTBD18 (BTB domain containing 18)
- ADAMTS16 (ADAM metallopeptidase with thrombospondin type 1 motif 16)
- MCOLN3 (mucolipin TRP cation channel 3)
- GNAT2 (G protein subunit alpha transducin 2)
- PADI2 (peptidyl arginine deiminase 2)
- EXOSC3 (exosome component 3)
- SNRPD2 (small nuclear ribonucleoprotein D2 polypeptide)
- TIMM29 (translocase of inner mitochondrial membrane 29)
- MSC (musculin)
- ADCY10 (adenylate cyclase 10)
- C9orf43 (chromosome 9 open reading frame 43)
- DERL1 (derlin 1)
- TSPAN7 (tetraspanin 7)
- MED24 (mediator complex subunit 24)
- TMEM120B (transmembrane protein 120B)
- UNK (unk zinc finger)
- PACSIN3 (protein kinase C and casein kinase substrate in neurons 3)
- PLPBP (pyridoxal phosphate binding protein)
- NEGR1 (neuronal growth regulator 1)
- GBF1 (golgi brefeldin A resistant guanine nucleotide exchange factor 1)
- TMEM150C (transmembrane protein 150C)
- SMIM10L2B (small integral membrane protein 10 like 2B)
- ANXA4 (annexin A4)
- POLI (DNA polymerase iota)

Gene set: ZMAT3
zinc finger, matrin-type 3. This gene encodes a protein containing three zinc finger domains and a nuclear localization signal. The mRNA and the protein of this gene are upregulated by wildtype p53 and overexpression of this gene inhibits tumor cell growth, suggesting that this gene may have a role in the p53-dependent growth regulatory pathway. Alternative splicing of this gene results in two transcript variants encoding two isoforms differing in only one amino acid. [provided by RefSeq, Jul 2008] (NCBI Entrez Gene Database, 64393)
